# H-89-6878

Organism: Homo sapiens
Source: Harmonizome dataset CMAP Signatures of Differentially Expressed Genes for Small Molecules
Set type: small molecule perturbation
Association: gene-small molecule associations by differential expression of gene following small molecule perturbation
Measurement: gene expression by microarray

Increased expression (100):
ZNF324 ASB1 LMNA TTLL3 CRMP1 RGS10 MVP MPP3 AP1S1 MACF1 SLC6A8 FNTB ARVCF TRAIP QKI AGPAT3 LZTS3 SMARCD3 CLIP1 SNAP23 SLC23A2 SS18 ZFP36L2 MYL4 SNX15
TRIM3 PTPN12 ALG12 TRABD OGFR ATRN FCF1 TAPBP RPL35A MAP3K2 RARG DAGLA IFI6 XYLB ASPHD1 SDC2 HCFC1 PLEKHO1 PVT1 ZCCHC4 MT1E CASP1 MVD TRIM25 MCM3AP
UBXN6 SUPT7L PBX2 ARTN STEEP1 DYSF TRIM66 PRICKLE3 GON4L LINC00597 DTNA FAXDC2 GNA13 ARNT ZNF419 NFAT5 ATP6V0A1 PIK3IP1 CDC42EP2 LSM14B PXN VARS1 RGS14 ARHGEF9 ELOVL4
WSB1 ZMYM2 RNF19B HIPK2 DACH1 ITGA2 LIMCH1 PDK2 ARHGEF26 HPS1 HEXA FOXN2 TMEM259 PIAS4 CEP162 PTPRA POLR3G PHC1 NDE1 ZNF292 CLN8 CSNK1E GRK5 GTF2A1 LOXL3

Decreased expression (98):
- ABCA11P (ATP binding cassette subfamily A member 11, pseudogene)
- ABCC4 (ATP binding cassette subfamily C member 4 (PEL blood group))
- ADAMTS13 (ADAM metallopeptidase with thrombospondin type 1 motif 13)
- ADM (adrenomedullin)
- AMT (aminomethyltransferase)
- APOM (apolipoprotein M)
- BCL11B (BCL11 transcription factor B)
- BFSP1 (beaded filament structural protein 1)
- CAPRIN2 (caprin family member 2)
- CDK20 (cyclin dependent kinase 20)
- CDK6 (cyclin dependent kinase 6)
- CFAP44 (cilia and flagella associated protein 44)
- CHST12 (carbohydrate sulfotransferase 12)
- CIDEC (cell death inducing DFFA like effector c)
- CILK1 (ciliogenesis associated kinase 1)
- CLCN6 (Cl-/H+ antiporter 6)
- CLSPN (claspin)
- CTSF (cathepsin F)
- CYP26A1 (cytochrome P450 family 26 subfamily A member 1)
- DEPTOR (DEP domain containing MTOR interacting protein)
- DNAJC24 (DnaJ heat shock protein family (Hsp40) member C24)
- EAF2 (ELL associated factor 2)
- ELSPBP1 (epididymal sperm binding protein 1)
- ETV6 (ETS variant transcription factor 6)
- FBRS (fibrosin)
- FCHSD2 (FCH and double SH3 domains 2)
- FLCN (folliculin)
- FLVCR2 (FLVCR choline and putative heme transporter 2)
- GDAP1 (ganglioside induced differentiation associated protein 1)
- GDAP2 (ganglioside induced differentiation associated protein 2)
- GFI1 (growth factor independent 1 transcriptional repressor)
- GMEB1 (glucocorticoid modulatory element binding protein 1)
- GNG13 (G protein subunit gamma 13)
- GPR157 (G protein-coupled receptor 157)
- GPT (glutamic--pyruvic transaminase)
- HOXC4 (homeobox C4)
- HPS6 (HPS6 biogenesis of lysosomal organelles complex 2 subunit 3)
- HSPA2 (heat shock protein family A (Hsp70) member 2)
- IFIT1 (interferon induced protein with tetratricopeptide repeats 1)
- KLF3 (KLF transcription factor 3)
- LHX6 (LIM homeobox 6)
- LIME1 (Lck interacting transmembrane adaptor 1)
- MANEA (mannosidase endo-alpha)
- MC1R (melanocortin 1 receptor)
- MCC (MCC regulator of Wnt signaling pathway)
- MINDY3 (MINDY lysine 48 deubiquitinase 3)
- MITF (melanocyte inducing transcription factor)
- MMP15 (matrix metallopeptidase 15)
- MYO3A (myosin IIIA)
- NDRG1 (N-myc downstream regulated 1)
- NEIL3 (nei like DNA glycosylase 3)
- NEK11 (NIMA related kinase 11)
- NKRF (NFKB repressing factor)
- NLRX1 (NLR family member X1)
- NSUN3 (NOP2/Sun RNA methyltransferase 3)
- PADI3 (peptidyl arginine deiminase 3)
- PCOLCE (procollagen C-endopeptidase enhancer)
- PDE8B (phosphodiesterase 8B)
- PDP1 (pyruvate dehydrogenase phosphatase catalytic subunit 1)
- PECR (peroxisomal trans-2-enoyl-CoA reductase)
- PIN1 (peptidylprolyl cis/trans isomerase, NIMA-interacting 1)
- PITPNM1 (phosphatidylinositol transfer protein membrane associated 1)
- PITX2 (paired like homeodomain 2)
- PKD2L1 (polycystin 2 like 1, transient receptor potential cation channel)
- PLCD1 (phospholipase C delta 1)
- PMCH (pro-melanin concentrating hormone)
- PTPN13 (protein tyrosine phosphatase non-receptor type 13)
- RAB23 (RAB23, member RAS oncogene family)
- RGS2 (regulator of G protein signaling 2)
- RHOBTB2 (Rho related BTB domain containing 2)
- RIN1 (Ras and Rab interactor 1)
- RNF43 (ring finger protein 43)
- RPAP1 (RNA polymerase II associated protein 1)
- RPGR (retinitis pigmentosa GTPase regulator)
- SAA4 (serum amyloid A4, constitutive)
- SCNN1B (sodium channel epithelial 1 subunit beta)
- SERPINA3 (serpin family A member 3)
- SETD1A (SET domain containing 1A, histone lysine methyltransferase)
- SGCG (sarcoglycan gamma)
- SLC12A6 (solute carrier family 12 member 6)
- SLC12A7 (solute carrier family 12 member 7)
- SLC25A21 (solute carrier family 25 member 21)
- SNTA1 (syntrophin alpha 1)
- SOAT2 (sterol O-acyltransferase 2)
- SPAG7 (sperm associated antigen 7)
- SREK1IP1 (SREK1 interacting protein 1)
- STRA6 (signaling receptor and transporter of retinol STRA6)
- STRN (striatin)
- SYCP2 (synaptonemal complex protein 2)
- TBX19 (T-box transcription factor 19)
- TGFBR3 (transforming growth factor beta receptor 3)
- TRAPPC14 (trafficking protein particle complex subunit 14)
- TUBA3C (tubulin alpha 3c)
- VAX2 (ventral anterior homeobox 2)
- ZNF211 (zinc finger protein 211)
- ZNF227 (zinc finger protein 227)
- ZNF354A (zinc finger protein 354A)
- ZNF770 (zinc finger protein 770)
